Alpelisib_A-172
Homo sapiens, Harmonizome dataset Tahoe Therapeutics Tahoe 100M Perturbation Atlas

Alpelisib perturbation in A-172 cell line (Tahoe Therapeutics)

Set type: drug perturbation
Association: gene-drug perturbation associations by differential expression of gene following drug perturbation
Measurement: gene expression by RNA-seq

Increased expression (100):
- TRIO (trio Rho guanine nucleotide exchange factor)
- HNRNPA2B1 (heterogeneous nuclear ribonucleoprotein A2/B1)
- KCNMA1 (potassium calcium-activated channel subfamily M alpha 1)
- HSP90AB1 (heat shock protein 90 alpha family class B member 1)
- CANX (calnexin)
- AHNAK (AHNAK nucleoprotein)
- HDAC9 (histone deacetylase 9)
- SPTBN1 (spectrin beta, non-erythrocytic 1)
- SQSTM1 (sequestosome 1)
- DCBLD2 (discoidin, CUB and LCCL domain containing 2)
- ANXA2 (annexin A2)
- DST (dystonin)
- LDHA (lactate dehydrogenase A)
- STAT1 (signal transducer and activator of transcription 1)
- ABL2 (ABL proto-oncogene 2, non-receptor tyrosine kinase)
- FNDC3B (fibronectin type III domain containing 3B)
- FLNA (filamin A)
- MYH9 (myosin heavy chain 9)
- HSP90AA1 (heat shock protein 90 alpha family class A member 1)
- FLNB (filamin B)
- PLOD2 (procollagen-lysine,2-oxoglutarate 5-dioxygenase 2)
- SPTAN1 (spectrin alpha, non-erythrocytic 1)
- RHOBTB3 (Rho related BTB domain containing 3)
- SEPTIN9 (septin 9)
- PALM2AKAP2 (PALM2 and AKAP2 fusion)
- IGFN1 (immunoglobulin like and fibronectin type III domain containing 1)
- CDH13 (cadherin 13)
- GBE1 (1,4-alpha-glucan branching enzyme 1)
- ITGB1 (integrin subunit beta 1)
- NAV2 (neuron navigator 2)
- CENPF (centromere protein F)
- TPM4 (tropomyosin 4)
- FSTL1 (follistatin like 1)
- MYOF (myoferlin)
- HSP90B1 (heat shock protein 90 beta family member 1)
- MDM2 (MDM2 proto-oncogene)
- MBNL2 (muscleblind like splicing regulator 2)
- HIVEP2 (HIVEP zinc finger 2)
- P4HB (prolyl 4-hydroxylase subunit beta)
- DSPP (dentin sialophosphoprotein)
- PLEC (plectin)
- HS3ST3A1 (heparan sulfate-glucosamine 3-sulfotransferase 3A1)
- CRIM1 (cysteine rich transmembrane BMP regulator 1)
- CALR (calreticulin)
- MB21D2 (Mab-21 domain containing 2)
- PARP14 (poly(ADP-ribose) polymerase family member 14)
- TPM3 (tropomyosin 3)
- SMC4 (structural maintenance of chromosomes 4)
- MPRIP (myosin phosphatase Rho interacting protein)
- APP (amyloid beta precursor protein)
- DNAJC5 (DnaJ heat shock protein family (Hsp40) member C5)
- AHNAK2 (AHNAK nucleoprotein 2)
- CTNNA1 (catenin alpha 1)
- NFE2L1 (NFE2 like bZIP transcription factor 1)
- RNF213 (ring finger protein 213)
- RUNX1 (RUNX family transcription factor 1)
- SMAD3 (SMAD family member 3)
- SP100 (SP100 nuclear body protein)
- RSAD2 (radical S-adenosyl methionine domain containing 2)
- ENO1 (enolase 1)
- CD44 (CD44 molecule (IN blood group))
- ARHGEF10 (Rho guanine nucleotide exchange factor 10)
- MACF1 (microtubule actin crosslinking factor 1)
- AGAP1 (ArfGAP with GTPase domain, ankyrin repeat and PH domain 1)
- SEMA3C (semaphorin 3C)
- IQGAP1 (IQ motif containing GTPase activating protein 1)
- EGFR (epidermal growth factor receptor)
- FAT1 (FAT atypical cadherin 1)
- TEAD1 (TEA domain transcription factor 1)
- YWHAE (tyrosine 3-monooxygenase/tryptophan 5-monooxygenase activation protein epsilon)
- PRELID2 (PRELI domain containing 2)
- PPP1R15A (protein phosphatase 1 regulatory subunit 15A)
- ZMIZ1 (zinc finger MIZ-type containing 1)
- EXT1 (exostosin glycosyltransferase 1)
- ANKRD11 (ankyrin repeat domain 11)
- RND3 (Rho family GTPase 3)
- RPS2 (ribosomal protein S2)
- SMYD3 (SET and MYND domain containing 3)
- SFTPA2 (surfactant protein A2)
- SMG1 (SMG1 nonsense mediated mRNA decay associated PI3K related kinase)
- NCKAP1 (NCK associated protein 1)
- VCL (vinculin)
- PRKAG2 (protein kinase AMP-activated non-catalytic subunit gamma 2)
- ATXN1 (ataxin 1)
- BNIP3L (BCL2 interacting protein 3 like)
- YWHAZ (tyrosine 3-monooxygenase/tryptophan 5-monooxygenase activation protein zeta)
- ASPH (aspartate beta-hydroxylase)
- HSPD1 (heat shock protein family D (Hsp60) member 1)
- PTPN14 (protein tyrosine phosphatase non-receptor type 14)
- LHFPL2 (LHFPL tetraspan subfamily member 2)
- ADAR (adenosine deaminase RNA specific)
- SET (SET nuclear proto-oncogene)
- PBX3 (PBX homeobox 3)
- TLE4 (TLE family member 4, transcriptional corepressor)
- ERBIN (erbb2 interacting protein)
- THBS2 (thrombospondin 2)
- ANKRD1 (ankyrin repeat domain 1)
- FAM107B (family with sequence similarity 107 member B)
- ZSWIM6 (zinc finger SWIM-type containing 6)
- HNRNPU (heterogeneous nuclear ribonucleoprotein U)

Decreased expression (100):
- IGFBP3 (insulin like growth factor binding protein 3)
- TMSB10 (thymosin beta 10)
- VIM (vimentin)
- SPARC (secreted protein acidic and cysteine rich)
- SERPINE1 (serpin family E member 1)
- ADAMTS6 (ADAM metallopeptidase with thrombospondin type 1 motif 6)
- AKAP12 (A-kinase anchoring protein 12)
- COL8A1 (collagen type VIII alpha 1 chain)
- LOX (lysyl oxidase)
- PLAT (plasminogen activator, tissue type)
- DIRAS3 (DIRAS family GTPase 3)
- COL1A2 (collagen type I alpha 2 chain)
- MT2A (metallothionein 2A)
- ABI3BP (ABI family member 3 binding protein)
- NDRG1 (N-myc downstream regulated 1)
- S100A6 (S100 calcium binding protein A6)
- SUCNR1 (succinate receptor 1)
- MT1X (metallothionein 1X)
- FBN1 (fibrillin 1)
- PRSS23 (serine protease 23)
- ZC3HAV1 (zinc finger CCCH-type containing, antiviral 1)
- MARCKS (myristoylated alanine rich protein kinase C substrate)
- FN1 (fibronectin 1)
- LMNA (lamin A/C)
- S100A4 (S100 calcium binding protein A4)
- DLG1 (discs large MAGUK scaffold protein 1)
- SEMA5A (semaphorin 5A)
- HLA-B (major histocompatibility complex, class I, B)
- S100A10 (S100 calcium binding protein A10)
- SERPINE2 (serpin family E member 2)
- TAGLN2 (transgelin 2)
- FTL (ferritin light chain)
- FRMD4A (FERM domain containing 4A)
- PFN1 (profilin 1)
- MRPS6 (mitochondrial ribosomal protein S6)
- LOXL2 (lysyl oxidase like 2)
- MYADM (myeloid associated differentiation marker)
- PODXL (podocalyxin like)
- GARS1 (glycyl-tRNA synthetase 1)
- CD99 (CD99 molecule (Xg blood group))
- SLC38A1 (solute carrier family 38 member 1)
- GNAS (GNAS complex locus)
- RPL35A (ribosomal protein L35a)
- SCD (stearoyl-CoA desaturase)
- JAZF1 (JAZF zinc finger 1)
- ZFP36L1 (ZFP36 like 1 zinc finger CCCH-type)
- PLAUR (plasminogen activator, urokinase receptor)
- CSTB (cystatin B)
- LY6E (lymphocyte antigen 6 family member E)
- SEC61G (SEC61 translocon subunit gamma)
- SOD2 (superoxide dismutase 2)
- RPS19 (ribosomal protein S19)
- P4HA2 (prolyl 4-hydroxylase subunit alpha 2)
- FLT1 (fms related receptor tyrosine kinase 1)
- PDIA3 (protein disulfide isomerase family A member 3)
- AKT3 (AKT serine/threonine kinase 3)
- PRRX1 (paired related homeobox 1)
- ARL15 (ARF like GTPase 15)
- SLC5A3 (solute carrier family 5 member 3)
- COL1A1 (collagen type I alpha 1 chain)
- KRT81 (keratin 81)
- BSG (basigin (Ok blood group))
- IFIT2 (interferon induced protein with tetratricopeptide repeats 2)
- CBX3 (chromobox 3)
- ARL4C (ARF like GTPase 4C)
- ITGA5 (integrin subunit alpha 5)
- FNDC3A (fibronectin type III domain containing 3A)
- KCNQ5 (potassium voltage-gated channel subfamily Q member 5)
- S100A9 (S100 calcium binding protein A9)
- DHRSX (dehydrogenase/reductase X-linked)
- IFITM3 (interferon induced transmembrane protein 3)
- PPDPF (pancreatic progenitor cell differentiation and proliferation factor)
- OASL (2'-5'-oligoadenylate synthetase like)
- IGFBP6 (insulin like growth factor binding protein 6)
- COL6A1 (collagen type VI alpha 1 chain)
- FRMD5 (FERM domain containing 5)
- CDC42EP3 (CDC42 effector protein 3)
- PDGFB (platelet derived growth factor subunit B)
- ENO2 (enolase 2)
- RPS6KC1 (ribosomal protein S6 kinase C1)
- SH3BGRL3 (SH3 domain binding glutamate rich protein like 3)
- S100A11 (S100 calcium binding protein A11)
- IFITM1 (interferon induced transmembrane protein 1)
- TMEM158 (transmembrane protein 158)
- SRPK2 (SRSF protein kinase 2)
- TMEM165 (transmembrane protein 165)
- CST3 (cystatin C)
- COL6A2 (collagen type VI alpha 2 chain)
- COL5A1 (collagen type V alpha 1 chain)
- FTH1 (ferritin heavy chain 1)
- CD151 (CD151 molecule (Raph blood group))
- TTC3 (tetratricopeptide repeat domain 3)
- RBM25 (RNA binding motif protein 25)
- SLC25A37 (solute carrier family 25 member 37)
- CYB5R3 (cytochrome b5 reductase 3)
- IL7R (interleukin 7 receptor)
- CKAP4 (cytoskeleton associated protein 4)
- RABGEF1 (RAB guanine nucleotide exchange factor 1)
- MRC2 (mannose receptor C-type 2)
- SORBS2 (sorbin and SH3 domain containing 2)
